Cediranib
Homo sapiens, Harmonizome dataset DeepCoverMOA Drug Mechanisms of Action

Link: https://pubchem.ncbi.nlm.nih.gov/compound/9933475
Set type: drug perturbation
Association: gene-small molecule associations by differential expression of gene following small molecule perturbation
Measurement: protein expression by mass spectrometry

High expression (99):
APOB NDFIP1 HMGCR HMGCS1 TMEM59 FDFT1 LAPTM4A NDFIP2 APOE FGFBP1 ITM2C ITM2B SQLE TSPAN3 MSMO1 IDI1 LRP10 TNFSF9 SCD ACSS2 MVK PLEKHB2 C4BPA LSS CYP51A1
TNFRSF21 RNF149 ACAT2 APLP2 NCOA4 LDLR NBR1 SPINT2 TNFRSF10D RNF130 HSD17B7 LPIN1 SC5D APP FGFR4 DHCR7 MVD STARD4 IFNGR1 TNFRSF1A PSAP TMEM248 ERG28 RHOB AREG
ACVR2A MFGE8 JAK3 MPZL2 CD63 CYP1A1 HMOX1 SLC38A2 UGCG ABHD3 FN1 TAX1BP1 NR1D2 GNE FDPS TM7SF2 MAP1LC3B2 ABCA13 SLC49A4 ACVR1B LRP5 NEU1 SQSTM1 ABHD2 TPM4
F2RL1 DHCR24 NOTCH3 BMPR1A F13A1 SERINC1 PTPRS SDCBP FGFR1 MYRF ZDHHC2 ALDOC ADGRG1 CLDND1 B4GALT5 RTN4R SLC16A6 TNFRSF12A NSDHL UNC5B CD81 CLSTN3 FADS1 JAK2

Low expression (100):
- MARCHF7 (membrane associated ring-CH-type finger 7)
- GREB1 (growth regulating estrogen receptor binding 1)
- GVINP1 (GTPase, very large interferon inducible pseudogene 1)
- ADCY10 (adenylate cyclase 10)
- NCAM1 (neural cell adhesion molecule 1)
- SHPRH (SNF2 histone linker PHD RING helicase)
- PIMREG (PICALM interacting mitotic regulator)
- ANGPTL4 (angiopoietin like 4)
- ISCA2 (iron-sulfur cluster assembly 2)
- SH3BP4 (SH3 domain binding protein 4)
- ZNF302 (zinc finger protein 302)
- UBE2S (ubiquitin conjugating enzyme E2 S)
- CCNB1 (cyclin B1)
- KIF22 (kinesin family member 22)
- SLC38A10 (solute carrier family 38 member 10)
- KIF20A (kinesin family member 20A)
- TNS4 (tensin 4)
- ITFG2 (integrin alpha FG-GAP repeat containing 2)
- TOP2A (DNA topoisomerase II alpha)
- TMEM11 (transmembrane protein 11)
- CDCA2 (cell division cycle associated 2)
- ZGRF1 (zinc finger GRF-type containing 1)
- MSX1 (msh homeobox 1)
- ASAH1 (N-acylsphingosine amidohydrolase 1)
- SPDL1 (spindle apparatus coiled-coil protein 1)
- KIF2C (kinesin family member 2C)
- MARK2 (microtubule affinity regulating kinase 2)
- RBM18 (RNA binding motif protein 18)
- CPVL (carboxypeptidase vitellogenic like)
- PLK1 (polo like kinase 1)
- PTTG1 (PTTG1 regulator of sister chromatid separation, securin)
- KIF11 (kinesin family member 11)
- IGFN1 (immunoglobulin like and fibronectin type III domain containing 1)
- ITGB3BP (integrin subunit beta 3 binding protein)
- MCPH1 (microcephalin 1)
- TPX2 (TPX2 microtubule nucleation factor)
- TK1 (thymidine kinase 1)
- VGF (VGF nerve growth factor inducible)
- RFLNB (refilin B)
- CCDC112 (coiled-coil domain containing 112)
- LYRM1 (LYR motif containing 1)
- SDCCAG8 (SHH signaling and ciliogenesis regulator SDCCAG8)
- CENPO (centromere protein O)
- UHRF1 (ubiquitin like with PHD and ring finger domains 1)
- ESPL1 (extra spindle pole bodies like 1, separase)
- AURKB (aurora kinase B)
- NFE2L1 (NFE2 like bZIP transcription factor 1)
- TTC39A (tetratricopeptide repeat domain 39A)
- CDC7 (cell division cycle 7)
- MIS18A (MIS18 kinetochore protein A)
- ANTKMT (adenine nucleotide translocase lysine methyltransferase)
- SGO1 (shugoshin 1)
- HTD2 (hydroxyacyl-thioester dehydratase type 2)
- BPNT2 (3'(2'), 5'-bisphosphate nucleotidase 2)
- RSAD1 (radical S-adenosyl methionine domain containing 1)
- EFNB2 (ephrin B2)
- BAIAP2 (BAR/IMD domain containing adaptor protein 2)
- PPT1 (palmitoyl-protein thioesterase 1)
- CCNB2 (cyclin B2)
- CDCA8 (cell division cycle associated 8)
- MRPS21 (mitochondrial ribosomal protein S21)
- KIAA0825 (KIAA0825)
- IVNS1ABP (influenza virus NS1A binding protein)
- MTG1 (mitochondrial ribosome associated GTPase 1)
- MCM8 (minichromosome maintenance 8 homologous recombination repair factor)
- KNL1 (kinetochore scaffold 1)
- CENPF (centromere protein F)
- MRC2 (mannose receptor C-type 2)
- CLSPN (claspin)
- BUB1 (BUB1 mitotic checkpoint serine/threonine kinase)
- RRM2 (ribonucleotide reductase regulatory subunit M2)
- FASTKD3 (FASTK mitochondrial RNA regulator 3)
- SLC7A1 (solute carrier family 7 member 1)
- FARP2 (FERM, ARH/RhoGEF and pleckstrin domain protein 2)
- CLN5 (CLN5 lysosomal BMP synthase)
- CKAP2 (cytoskeleton associated protein 2)
- PROSER2 (proline and serine rich 2)
- DHRS2 (dehydrogenase/reductase 2)
- ABTB3 (ankyrin repeat and BTB domain containing 3)
- WWC1 (WW and C2 domain containing 1)
- TBC1D32 (TBC1 domain family member 32)
- ZNF106 (zinc finger protein 106)
- AURKA (aurora kinase A)
- CCNA2 (cyclin A2)
- BRIP1 (BRCA1 interacting DNA helicase 1)
- PLEKHA2 (pleckstrin homology domain containing A2)
- KIF20B (kinesin family member 20B)
- E2F8 (E2F transcription factor 8)
- SKP2 (S-phase kinase associated protein 2)
- RFTN1 (raftlin, lipid raft linker 1)
- LRRC20 (leucine rich repeat containing 20)
- CENPE (centromere protein E)
- GUSB (glucuronidase beta)
- ANK2 (ankyrin 2)
- TSPAN31 (tetraspanin 31)
- ENC1 (ectodermal-neural cortex 1)
- MRPL33 (mitochondrial ribosomal protein L33)
- BCL2L12 (BCL2 like 12)
- STARD7 (StAR related lipid transfer domain containing 7)
- GTSE1 (G2 and S-phase expressed 1)
